Organism: Homo sapiens
Source: Enrichr library RummaGEO DrugPerturbations 2025
Set type: genes differentially expressed after treatment with a drug or compound
Resource: https://rummageo.com/

Up-regulated or higher (1525):
A4GALT, AAMP, AARS1, AARSD1, ABCA3, ABCC1, ABCC3, ABCG1, ABL1, ACLY, ACO1, ACO2, ACOD1, ACOT2, ACOX1, ACSF3, ACSS2, ACTMAP, ACTN1, ACTN4, ACY1, ADAM12, ADAM15, ADAMTS1, ADAMTS5,
ADAMTSL4, ADAT3, ADGRE5, ADISSP, ADM, ADSS1, AEN, AGAP1, AGAP3, AGFG2, AGPAT2, AGRN, AHCY, AHCYL1, AHR, AK1, AK2, AKR1A1, AKR1B1, AKR1C1, AKR1C3, AKT1, ALAS1, ALDH1B1, ALDH3A1,
ALDOC, ALPL, ALPP, AMDHD2, AMPD2, AMTN, ANKRD13B, ANKRD27, ANO7, ANPEP, ANXA11, ANXA6, ANXA7, AP1M2, AP1S1, AP2A1, APEH, APEX1, APH1A, APMAP, APOBEC3B, APOBEC3C, APP, APRT, AQP3,
ARAP1, ARFGAP2, ARFRP1, ARHGAP17, ARHGAP45, ARHGEF1, ARHGEF2, ARHGEF4, ARMC6, ARPC1B, ARPC4-TTLL3, ARRDC3, ARSA, ASAP3, ASIC1, ASL, ASS1, ATAD3A, ATG101, ATG2A, ATP13A2, ATP1A4, ATP1B1, ATP2A2, ATP5F1B,
ATP5F1D, ATP5MF-PTCD1, ATP5MK, ATP5PD, ATP6AP1, ATP6V1F, ATXN7L3, AURKAIP1, AXL, B4GALNT4, B4GALT2, B4GALT4, BABAM1, BACE2, BAD, BAG6, BAZ2A, BCAR1, BCKDHA, BCKDK, BCL2L13, BCL3, BCL6, BCL9L, BEGAIN,
BID, BIN1, BIRC7, BLVRB, BMP1, BMP2, BMP6, BNIP3, BNIP3L, BOK, BOLA2B, BOP1, BRD9, BRIP1, BTBD2, BTN3A2, BUD23, BZW1, BZW2, C11orf86, C1QTNF6, C1R, C1S, C3, C4A,
C4B, C4BPB, C8orf33, C8orf58, CA12, CA9, CALR, CANX, CAP1, CAPZB, CARD10, CARHSP1, CARM1, CASP1, CASP4, CC2D1A, CCDC124, CCDC51, CCDC61, CCDC71, CCDC85B, CCDC86, CCDC88B, CCDC88C, CCN2,
CCN5, CCND1, CCNI, CCT3, CCT4, CCT7, CD276, CD44, CD46, CD55, CD63, CD68, CD82, CD83, CD99, CDA, CDC20, CDC25B, CDC34, CDC45, CDIP1, CDK16, CDK18, CDKN2A, CDKN2B,
CDPF1, CDR2L, CEBPB, CEBPD, CENPB, CERS1, CFB, CHCHD10, CHCHD2, CHD3, CHD4, CHID1, CHLSN, CHML, CHST2, CIITA, CITED2, CITED4, CKB, CLDN1, CLDN14, CLDN7, CLEC1B, CLIP2, CLMP,
CLSTN1, CLSTN3, CMBL, CMC2, CMIP, CNN2, CNN3, CNNM2, CNOT12, CNPY3, CNTNAP1, COA6, COASY, COBL, COL4A1, COL4A2, COL5A1, COL7A1, COLGALT1, COMMD1, COMTD1, CORIN, CORO1B, CORO6, COTL1,
COX14, COX5B, COX7A2L, COXFA4L2, CPM, CPSF1, CPSF4, CPTP, CRABP2, CRAT, CRIM1, CRTC3, CRYZ, CS, CSDE1, CSF1, CSGALNACT1, CSNK1D, CSPG4, CTBP1, CTC1, CTSA, CTSD, CTSL, CTXN1,
CUL7, CXCR4, CYB5A, CYBA, CYFIP1, CYLD, CYP2S1, CYTH1, DAB2, DAGLB, DARS1, DAZAP1, DBN1, DCTN1, DCTN2, DCUN1D5, DDB1, DDB2, DDIT3, DDIT4, DDN, DDOST, DDR1, DDRGK1, DDX41,
DDX49, DDX54, DEAF1, DENND1A, DENND2B, DENND5A, DERL3, DGKD, DHX37, DHX38, DIAPH1, DIRAS1, DLST, DMTN, DNAJB5, DNAJC11, DNAJC12, DNAJC17, DNER, DNM2, DNMT1, DOCK6, DOT1L, DPAGT1, DPCD,
DPP3, DPP7, DRAM1, DSPP, DTWD1, DUSP16, DUSP4, DUSP5, DVL1, DYNC2I2, E2F1, EBNA1BP2, ECE1, ECH1, ECHS1, ECI2, ECM1, ECM2, ECSIT, EDF1, EDN1, EEF1A2, EEF1D, EEF1E1, EEF1G,
EEF2, EEPD1, EFHD2, EFTUD2, EGFL7, EGLN2, EHBP1L1, EHD2, EHF, EHMT2, EIF2B4, EIF3B, EIF3C, EIF3I, EIF3J, EIF3K, EIF4EBP1, EIF4G1, EIF4H, EIF5AL1, EIPR1, ELAPOR1, ELF3, ELFN2, ELL,
ELL2, ELMO3, ELOB, EMD, EML2, EML3, EMP3, ENAH, ENDOG, ENG, ENKD1, ENO1, ENO2, ENO3, ENTR1, ENTREP3, EPAS1, EPB41L3, EPHA2, EPHB4, EPN1, EPPK1, EPS8L2, ERGIC1, ERO1A,
ERRFI1, ESAM, ESRP2, ESRRA, ETFB, ETS2, ETV1, ETV4, ETV5, EVI5L, EVL, EXOC3L4, EXT2, FA2H, FAM131C, FAM167B, FAM171A2, FAM174C, FAM53C, FANCE, FANCG, FARP1, FARSA, FASN, FASTKD4,
FAU, FBH1, FBL, FBLIM1, FBLN1, FBN1, FBN2, FBXL19, FBXO2, FBXW5, FDPS, FDXR, FGFR4, FGL1, FHL2, FHOD1, FIZ1, FKBP10, FKBP1A, FKBP4, FKBP8, FLAD1, FLII, FLNA, FLOT1,
FLOT2, FLYWCH1, FMNL1, FN1, FNDC3A, FOLR2, FOLR3, FOSL1, FOXC1, FOXC2, FOXM1, FOXO4, FPGS, FSCN1, FSD1, FSTL4, FTSJ1, FURIN, FYN, G6PC3, GAA, GADD45A, GAGE12H, GALE, GALK1,
GALNT2, GALP, GAMT, GANAB, GAPDH, GART, GATAD2A, GBE1, GCAT, GDF15, GEMIN4, GET3, GFPT1, GFPT2, GFUS, GGT1, GHDC, GHITM, GIPC3, GJB3, GJC2, GKN1, GLIS3, GLMP, GLRX3,
GLRX5, GMDS, GMIP, GNA13, GNAI2, GNB2, GNL1, GNPDA1, GNS, GOT2, GPAA1, GPANK1, GPC1, GPC2, GPCPD1, GPNMB, GPR108, GPR37L1, GPS1, GPSM1, GRAMD1A, GRAMD1B, GRAMD2B, GRAMD4, GRIN2D,
GRINA, GRK6, GRN, GSDMC, GSN, GSTM1, GSTM3, GSTM4, GTF3C2, GTF3C5, GTPBP1, GTPBP2, GYS1, H1-0, H1-10, H1-4, H2AJ, HADHA, HAGHL, HAX1, HBP1, HDAC5, HDGF, HDGFL2, HDLBP,
HEATR1, HECTD3, HERC4, HES7, HGS, HIF1A, HIP1R, HIRIP3, HLA-A, HLA-B, HLA-C, HLA-E, HLX, HMBS, HMCES, HMGA1, HMOX1, HNRNPD, HNRNPF, HNRNPUL1, HOMER3, HOOK2, HOXC10, HPCAL1, HPDL,
HRNR, HS1BP3, HSD17B10, HSD17B4, HSD3B7, HSF2BP, HSP90AB1, HSPA6, HSPA9, HSPB1, HSPBP1, HTATIP2, HTRA2, HYOU1, ICAM1, ICAM5, IDH3G, IDO1, IER3, IFI16, IFI30, IFI35, IFITM3, IFRD2, IFT140,
IGF2R, IGFBP3, IGFBP4, IGFBP6, IGFBP7, IGFLR1, IGSF8, IL15RA, IL20RB, IL27RA, IL32, IL4R, IL6, IL6R, IL6ST, IL7R, ILF3, ILK, IMPA2, INO80B, INO80E, INPPL1, INSIG2, INTS1, IPO4,
IQSEC2, IRAK1, IRS2, IRX3, ISG15, ITGA3, ITGA5, ITGB4, ITPRIP, JPT1, JPT2, JUP, KCNE2, KCNH5, KCNJ12, KCNJ16, KCNK3, KCNQ1, KCTD12, KDELR1, KDM4B, KHDRBS1, KHSRP, KIAA1671, KIAA2013,
KIF17, KIFC3, KLF16, KLF5, KLHDC8B, KLHL13, KLK11, KPNA7, KREMEN2, KRT10, KRT16, KRT17, KRT18, KRT7, KRT8, KRT80, KXD1, KYNU, LACTB, LAMB3, LAMC3, LAMP1, LAPTM4B, LARS2, LASP1,
LDHA, LDHB, LGALS1, LGALS3, LGALS3BP, LGMN, LHX2, LIMCH1, LIMK1, LIPE, LITAF, LMAN2, LMNA, LMO7, LMTK1, LOC102724428, LOC112694756, LONP1, LOX, LOXL2, LPCAT1, LPCAT4, LPL, LRG1, LRP10,
LRRC45, LRRC59, LSM4, LTAP1, LTBP3, LTF, LURAP1L, LY6E, LY6K, LYAR, LYPD3, LYPLA2, LZTS2, M6PR, MACROD1, MAFK, MAGEA6, MAIP1, MAMLD1, MAN1B1, MAN2B1, MANF, MAOB, MAP1LC3B, MAP2K1,
MAP2K2, MAP3K11, MAP3K20, MAP7, MAP7D1, MAPK3, MAPKAPK3, MARCKS, MARCKSL1, MARK4, MATK, MAZ, MBNL2, MBOAT7, MCAM, MCM5, MCM7, MCRIP2, MDH2, MEA1, METRN, METRNL, METTL26, MFAP2, MFF,
MFSD12, MGLL, MICB, MICOS10-NBL1, MIDN, MINK1, MKNK2, MLF2, MLLT3, MMAB, MMP15, MMP17, MMP24OS, MMS19, MN1, MOGAT1, MOGAT2, MORN5, MOSPD1, MOV10, MRC2, MROH6, MRPL12, MRPL13, MRPL21,
MRPL24, MRPL3, MRPL30, MRPL34, MRPL37, MRPL38, MRPS15, MRPS16, MRPS18A, MRPS2, MRPS24, MRPS30, MRPS34, MRPS5, MRRF, MRTO4, MSL1, MSN, MTCH1, MTHFD1, MTHFD1L, MTPN, MTX1, MUC1, MVB12A,
MVP, MXI1, MXRA7, MYBBP1A, MYBL2, MYC, MYDGF, MYH9, MYO18A, MYO1E, MYOF, MYPN, NABP1, NACA, NACC1, NAGLU, NAGPA, NAMPT, NAPRT, NATD1, NAXE, NCAPG, NCKIPSD, NCOA7, NDFIP1,
NDRG1, NDUFA13, NDUFAF2, NDUFAF3, NDUFAF8, NDUFB10, NDUFB5, NDUFB8, NDUFB9, NDUFS1, NDUFS6, NDUFS8, NDUFV1, NECTIN2, NEDD4L, NEK6, NELFE, NFE2, NFE2L1, NFKB2, NFKBIB, NFKBIE, NFKBIL1, NFKBIZ, NGLY1,
NHERF1, NHERF2, NHP2, NHSL3, NIBAN2, NID2, NIPSNAP1, NKD2, NME1, NME2, NMRAL1, NNMT, NOC2L, NOL3, NOL4L, NOMO1, NOMO2, NOP14, NOSIP, NOTCH3, NOXA1, NPAS2, NPM3, NPPC, NPR1,
NPRL3, NPY4R2, NR1D1, NR1H2, NR1H3, NR2F6, NSMF, NTHL1, NTMT1, NUAK2, NUCB1, NUP188, NUP205, NUP210, NUP93, NXPH4, OBSL1, OGDH, OGFR, OLFML2B, OPLAH, OPTN, ORAI2, OSBP2, OSBPL10,
OSMR, P2RX5, P2RY6, P3H2, P4HA1, P4HA3, PA2G4, PAAF1, PACS1, PACSIN3, PAK4, PALLD, PALM, PALM2AKAP2, PAQR5, PARK7, PBX2, PBXIP1, PCBP1, PCCB, PCDH1, PCDHGA5, PCGF2, PCIF1, PCOLCE2,
PCSK1, PDAP1, PDE10A, PDE2A, PDGFB, PDGFRB, PDIA3, PDIA4, PDIA6, PDLIM2, PDLIM7, PELP1, PEPD, PER1, PER2, PES1, PEX10, PEX26, PFDN6, PFKFB4, PFKL, PFKM, PFKP, PFN1, PGAM4,
PGAM5, PGAP6, PGK1, PGM1, PGM2L1, PHB1, PHF20, PHF21A, PHF23, PHLDA3, PHLDB3, PHRF1, PIAS4, PIERCE1, PIH1D1, PITPNM2, PITX1, PKM, PKMYT1, PKN1, PKN3, PKP3, PLA2G4A, PLA2G4C, PLBD2,
PLCXD1, PLEKHG2, PLEKHH3, PLIN2, PLIN3, PLK3, PLOD1, PLOD3, PLPP2, PLPPR2, PLXND1, PM20D1, PMPCA, PNPLA6, PODXL2, POLA2, POLD2, POLDIP2, POLGARF, POLR2E, POLR3K, POMP, PON2, PPAN-P2RY11, PPFIA4,
PPIB, PPIF, PPL, PPME1, PPP1R14B, PPP1R16A, PPP1R2, PPP1R35, PPP1R3F, PPP2R3B, PRADC1, PRAME, PRDM1, PRDX5, PRG2, PRKCSH, PRKCZ, PRKD2, PRMT2IP, PRNP, PROC, PROM2, PRPSAP1, PRR13, PRRC2A,
PRSS21, PRSS22, PRSS23, PRSS56, PSCA, PSMA5, PSMA6, PSMA7, PSMB10, PSMB5, PSMB6, PSMB7, PSMB8, PSMC3, PSMD13, PSMD2, PSMD8, PTBP1, PTGDS, PTGES2, PTGS1, PTGS2, PTMS, PTPMT1, PTPN23,
PTPRA, PTPRF, PTPRH, PTPRM, PTTG1IP, PUF60, PWP2, PXDN, PXMP2, PYCR1, QARS1, QPCTL, QPRT, QSOX1, QTGAL, RAB11FIP5, RAB1B, RAB20, RAB27B, RAB30, RAB31, RAB32, RAB3IL1, RAB40C, RAB42,
RAB5C, RAB5IF, RAB9A, RABAC1, RABEPK, RAD23A, RAD23B, RAD51, RAD9A, RAP1GAP, RAP1GAP2, RAP2B, RARG, RASA3, RASGEF1A, RASGEF1B, RASSF8, RAVER1, RBCK1, RBM12, RBMS1, RCC1, RCC1L, RCC2, RCN3,
RELA, RELB, RELL2, REXO2, RFXANK, RGL2, RGS19, RGS2, RHOB, RHOC, RHOD, RHOF, RHOG, RHOT2, RHOV, RIN1, RITA1, RNASEH1, RNASEH2A, RNASEK, RNF150, RNF182, RNF187, RNF208, RNF24,
RNF44, RNF5, RPAP1, RPL12, RPL18A, RPL3, RPL36, RPL36AL, RPL8, RPN1, RPS11, RPS18, RPS2, RPS27L, RPS3, RPS6KA1, RPS6KA4, RPS9, RPTOR, RRBP1, RREB1, RRP12, RRP1B, RRS1, RSAD2,
RTN4, RTN4RL2, RTRAF, RUVBL2, RXFP1, RYR2, S100A14, S100A3, S100A4, SAC3D1, SACK1A, SACK1G, SACK1H, SARS2, SART1, SAT2, SBNO2, SCAMP4, SCAP, SCARA5, SCARB1, SCIN, SCO2, SCRIB, SCRN1,
SCRN2, SCUBE1, SCYL1, SDC1, SDC4, SDF2L1, SDHA, SEC14L1, SEC14L3, SEL1L3, SELENOM, SELENON, SEMA4B, SEMA6B, SENP3, SEPTIN6, SERBP1, SERPINB1, SERPINE1, SERPINE2, SERPINH1, SESN2, SESTD1, SEZ6L2, SF3A2,
SF3B2, SF3B3, SFMBT2, SFTPA2, SGK1, SGSH, SH2D3A, SH2D5, SH3BGRL3, SH3BP5, SH3RF3, SHC1, SHMT1, SHMT2, SIAE, SIGLEC6, SIGMAR1, SIL1, SIN3B, SIPA1, SKIC2, SLC12A8, SLC16A3, SLC16A6, SLC19A1,
SLC25A1, SLC25A10, SLC25A11, SLC25A15, SLC25A22, SLC25A23, SLC25A39, SLC25A6, SLC26A6, SLC27A1, SLC28A2, SLC29A4, SLC2A1, SLC2A4RG, SLC33A2, SLC35C1, SLC35F6, SLC38A5, SLC39A1, SLC39A10, SLC39A14, SLC39A3, SLC41A1, SLC43A3, SLC4A2,
SLC4A7, SLC67A1, SLC6A15, SLC6A6, SLC6A8, SLC75A1, SLC8B1, SLCO2A1, SLCO4A1, SLPI, SLX9, SMARCA4, SMARCD2, SMOC1, SMOX, SNCG, SND1, SNN, SNRNP70, SNTA1, SNTB1, SNU13, SNX12, SNX17, SNX20,
SNX21, SNX33, SNX8, SOAT2, SOCS3, SOD2, SOWAHC, SOX12, SOX4, SPAG5, SPATA20, SPINK6, SPON2, SPOPL, SPTBN2, SQSTM1, SRC, SREBF1, SREBF2, SRGN, SRP72, SRPRA, SRRT, SSBP1, SSR1,
SSR3, SSR4, SSRP1, ST6GALNAC4, STAT3, STAT5A, STAT5B, STAT6, STC2, STEAP3, STEAP4, STIP1, STK10, STOM, STOML2, STRA6, STX4, SUCLG2, SUMF2, SUN2, SUPT5H, SYDE1, SYMPK, SYNGAP1, SYNGR2,
SYNPO, SYT12, TAC4, TACC3, TAF10, TAGLN2, TALDO1, TANC1, TANK, TAPBP, TARS2, TBC1D2, TBC1D9B, TBKBP1, TBL3, TBX3, TCEA3, TCERG1L, TCIRG1, TCOF1, TCP1, TEAD2, TEDC1, TFAP4, TFE3,
TFR2, TFRC, TGFB1, TGFB2, TGFBI, TGM2, THAP7, THBS1, THBS3, TICAM1, TIMELESS, TIMM10, TIMM17A, TIMM17B, TIMM50, TIMP2, TK1, TKFC, TKT, TLE5, TLN1, TLR6, TLX3, TM4SF1, TM7SF2,
TMC6, TMED9, TMEM102, TMEM109, TMEM132A, TMEM147, TMEM160, TMEM161A, TMEM256, TMEM259, TMEM38A, TMEM51, TMEM63B, TMEM82, TMSB10, TNFAIP2, TNFAIP3, TNFRSF10B, TNFRSF1A, TNFSF9, TNIP1, TNK2, TNS2, TNS4, TNXB,
TOMM40, TONSL, TOP1, TOP1MT, TOR4A, TP53, TPI1, TPM2, TRABD, TRAF1, TRAF7, TRAFD1, TRAP1, TRAPPC5, TRIB1, TRIB3, TRIM16, TRIM29, TRIM47, TRIOBP, TRIP10, TRIP6, TRMT112, TRMU, TRPC4AP,
TRPT1, TSEN34, TSKU, TSPAN4, TSPO, TSR1, TSR3, TTC39A, TTC7A, TTLL12, TTYH3, TUBB4A, TUFM, TVP23A, TWF2, TXN2, TYRO3, U2AF2, UAP1L1, UBA1, UBAC2, UBAP1, UBASH3B, UBE2H, UBE2I,
UBE2J2, UBE2S, UBE2Z, UBL4A, UBL5, UBXN1, UBXN6, UCK2, UCP2, UGDH, UGP2, UNC13D, UNG, UQCRC1, UROD, UROS, USF2, USP32, USP5, VAPA, VARS1, VASP, VAT1, VDAC1, VDAC2,
VEGFB, VKORC1, VOPP1, VPS37B, VPS72, VSIR, VWA5A, WARS1, WASF2, WBP2, WDR13, WDR24, WDR26, WDR45, WDR46, WFDC1, WFS1, WNT10B, WNT5A, WWC1, XAB2, XRCC1, XRCC6, YARS1, YBX1,
YBX2, YBX3, YDJC, YIF1A, YIF1B, YJU2, YME1L1, YWHAG, YY1, ZBTB7B, ZDHHC12, ZFP36L1, ZFPL1, ZFPM1, ZMYM3, ZNF358, ZNF385A, ZNF395, ZNF579, ZNF580, ZNF695, ZNF787, ZNRF1, ZSWIM4, ZYX

Down-regulated or lower (626):
ABCD3, ABI2, ACTC1, ADAM10, ADAP1, ADGRE1, AKAP10, ALAD, ALDH1L2, ALG10B, ALG6, ANGEL2, ANKRD10, ANKRD26, ANKRD49, APPBP2, APPL2, ARGLU1, ARHGAP21, ARHGAP23, ARHGEF11, ARHGEF33, ARHGEF9, ARID5B, ASAP1,
ASPM, ATAD1, ATG16L2, ATG2B, ATL3, ATOH8, ATP6V0A2, ATP6V0E1, ATP9A, ATXN2, BACE1, BBS10, BCL7B, BCLAF1, BICC1, BICRAL, BMPR2, BORCS7, BTBD7, BTF3L4, BUB3, C12orf57, C1orf198, C1orf52, C2orf68,
C3orf80, C5, C5orf34, C9orf43, C9orf72, CAMSAP2, CAPRIN2, CASP2, CASP9, CCDC14, CCDC66, CCNE2, CCP110, CD47, CDC42BPB, CDC7, CDCA7, CDON, CENATAC, CENPL, CEP112, CEP120, CEP135, CEP350, CEP78,
CEP85, CEP95, CEPT1, CFAP44, CGGBP1, CHN1, CIBAR1, CLK4, CLN5, CLPTM1L, COG6, COL1A1, COL4A3, COLEC11, COMMD2, COMMD3-BMI1, COPG2, COX20, CPLANE1, CPNE8, CREBZF, CREG1, CRK, CRNKL1, CSAD,
CSTF3, CTCF, CTNNB1, CUL4A, CYP27B1, DCTN4, DCUN1D2, DDAH1, DDX17, DDX5, DENND3, DENND5B, DEPDC7, DHCR24, DHX29, DIO2, DIS3L, DLC1, DLX3, DMAP1, DNAJB1, DNAJC6, DNAJC9, DNASE1, DOK3,
DPP8, DPY19L1, DUSP2, DYNC1LI2, DYNLT1, DYRK1A, E2F7, EBAG9, EDNRA, EDRF1, EEA1, EFHC1, EFNB2, EIF2AK1, EIF2AK2, EIF2AK4, EIF4A2, EIF4G3, EML1, EML6, EMP2, EPC1, EPHA5, EPHA7, EPM2AIP1,
ERI1, ERI2, ERV3-1, EXOSC6, EYA3, EYA4, FAIM, FAM111B, FAM13B, FAM217B, FAM76B, FAM91A1, FBXL17, FBXL3, FBXO43, FBXO9, FCGR1A, FECH, FGFR2, FGFR3, FHDC1, FHIP2A, FIP1L1, FMR1, FNBP1L,
FNBP4, FUBP1, FUT4, FUT8, FZD1, FZD6, GABPB2, GALNT11, GAS2L3, GATA2, GEN1, GINS1, GINS3, GLP2R, GLYAT, GOLGA3, GOLGA4, GOLGA8R, GOLIM4, GPATCH11, GPRIN1, GPX8, GTF2I, GUCY1A2, GYPE,
H2BC12, HDAC1, HEXIM1, HGSNAT, HIBADH, HIPK3, HMGB3, HMGCS1, HNRNPDL, HNRNPH1, HOXB4, HOXC13, HOXD13, HP1BP3, HSPA12A, HSPA8, ICE1, ID1, ID2, ID3, IDI1, IFT52, IFT80, IL17RB, INA,
ING4, INTS2, INTS7, IQCE, IQCJ-SCHIP1, ISCA1, ITPR1, ITPRID2, JDP2, JRKL, KATNBL1, KAZALD1, KBTBD6, KCTD3, KIAA0825, KIAA1586, KIF20B, KIF27, KIF3B, KIFBP, KITLG, KLF4, KLHDC10, KLHL15, KLHL42,
KLHL9, KNDC1, KNL1, KPNB1, LANCL1, LATS1, LATS2, LCOR, LEO1, LIN54, LMBRD1, LMO4, LPIN1, LRIG2, LRP12, LRRC57, LRRIQ4, LSG1, LUC7L3, LYRM7, MAFA, MAN1A2, MAP3K13, MAP3K4, MAP4K3,
MAPK4, MAPK8, MAT2A, MATN2, MBNL3, MBTPS1, MDFIC, MED17, MED21, MED28, MEGF9, MFAP3, MFSD11, MIA3, MIPOL1, MOB1A, MORC4, MPHOSPH8, MPRIP, MRAS, MRFAP1L1, MROH7, MSRB3, MT1E, MTARC1,
MTERF2, MTERF3, MTMR12, MYBL1, MYO5A, MYT1L, NAB1, NASP, NBDY, NBPF1, NBPF11, NBPF12, NBPF8, NEK7, NELL1, NEMF, NEU4, NFAT5, NFIB, NFILZ, NFYA, NISCH, NKTR, NNT, NPNT,
NPTXR, NR3C1, NR4A2, NR4A3, NRBP2, NRIP2, NT5C2, NUP98, NUTF2, OAT, OCA2, OLFM1, OSGEPL1, OTUD3, OTULINL, OVOL2, PABIR1, PABPC4L, PARD6G, PARVA, PAXBP1, PBRM1, PBX3, PCID2, PCMTD2,
PCSK9, PDCD6IP, PDE4DIP, PDE7A, PDIK1L, PDXDC1, PDZD4, PDZD8, PGBD5, PHACTR4, PHLPP2, PIK3R4, PIP4K2B, PKNOX1, PKP2, PLCB1, PLCL2, PLEKHA2, PLEKHA7, PLSCR4, PM20D2, PMEPA1, PNISR, PNRC2, POC5,
POGLUT1, POGLUT3, POGZ, POP5, PPFIA1, PPP6R3, PPWD1, PRKD2, PRKD3, PRKRA, PROCA1, PRP4K, PRPF39, PRRG4, PRUNE2, PSAT1, PTPN21, PTPRA, PTPRJ, PZP, QRICH2, RAB12, RAB14, RABGGTB, RABIF,
RANBP17, RAVER2, RBBP6, RBL1, RBM18, RBM20, RBM22, RBM39, RBM45, RBM4B, RC3H2, RCBTB1, RDX, REPS1, REST, RETREG1, RHOBTB1, RHOBTB3, RIMKLB, RIPK1, RLIG1, RNF227, RNPC3, RPAP2, RPS26,
RPS6KC1, RSBN1, RSPRY1, RSRC2, RSRP1, RTL10, RUFY2, SAMD11, SAMHD1, SATB2, SC5D, SCAF11, SCARA3, SDCBP, SEC22B, SEC31A, SECISBP2, SERTAD3, SESN3, SETD2, SFPQ, SFT2D2, SGPL1, SH3GL2, SIPA1L1,
SIRAL1, SKIL, SLC22A3, SLC25A21, SLC25A24, SLC25A27, SLC36A1, SLC41A2, SLC44A1, SLC71A2, SLC7A11, SLF1, SLF2, SLTM, SMAD5, SMAD6, SMAD7, SMAD9, SMIM10L1, SMIM19, SMYD2, SNAI2, SNAP25, SNRPD2, SNX19,
SOAT1, SPAG1, SPIN3, SPIN4, SPINK13, SPINK5, SPPL3, SPRTN, SREK1, SRGAP2C, SRPX2, SRRM4, SRSF1, SRSF10, SRSF2, SRSF3, SRSF5, SRSF6, SS18, STARD4, STARD7, STIL, STOX1, STOX2, STX2,
TACC1, TAF1D, TAF7, TASOR, TBC1D2B, TBC1D9, TCF7L2, TCFL5, TCIM, TCP11L1, TEAD1, TECPR2, TELO2, TENT4A, TEX261, TEX53, TFDP1, TGOLN2, THAP6, TLCD4, TLK1, TLK2, TLL1, TMCO1, TMEM168,
TMEM179, TMEM181, TMEM184C, TMEM209, TMEM263, TMEM74, TMEM9, TMX4, TNFAIP1, TNFAIP8, TNKS, TOPBP1, TP63, TPM1, TRABD2A, TRAK2, TRIM2, TRIM23, TRIM37, TRIM52, TRIML2, TRMT13, TRMT9B, TSHZ2, TSNAX,
TSPYL1, TTLL7, TTR, TUFT1, TWSG1, TXNRD1, UBP1, UBR7, UBXN4, UHMK1, ULK2, UPF2, UPF3A, USP37, USP48, UXT, WDR11, WDR19, WDR5B, WNT9A, WWC2, ZBED5, ZBTB26, ZBTB44, ZBTB5,
ZBTB6, ZBTB8A, ZC3H14, ZCCHC14, ZCCHC3, ZCCHC8, ZDHHC11, ZDHHC16, ZDHHC6, ZFC3H1, ZFX, ZIC1, ZIM3, ZKSCAN2, ZMAT1, ZMYND11, ZNF10, ZNF107, ZNF112, ZNF117, ZNF207, ZNF300, ZNF302, ZNF320, ZNF33B,
ZNF397, ZNF431, ZNF436, ZNF451, ZNF480, ZNF518A, ZNF525, ZNF547, ZNF569, ZNF585B, ZNF594, ZNF605, ZNF641, ZNF649, ZNF655, ZNF664, ZNF675, ZNF721, ZNF736, ZNF75A, ZNF782, ZNF83, ZSWIM5, ZXDB, ZXDC,
ZYG11B

Gene list: GSE183113 1 V 0 SORAFENIB HUMAN
Study: GSE183113
